Rap1a KO mouse GSE46209 sample 1444
Mus musculus, Enrichr library Gene Perturbations from GEO

Study: GSE46209
Set type: genes differentially expressed after knockdown, knockout, mutation or overexpression of the named gene
Resource: http://www.ncbi.nlm.nih.gov/geo/

Up-regulated or higher (407):
1110006E14RIK, 5430421B17, 6230424C14Rik, A730054J21Rik, Aass, Abi3bp, Actg2, Actr3b, Adam12, Adamts12, Adamts2, Adamts20, Adamts4, Adamts5, Adamts1, Adamts6, Adamtsl1, Adamtsl3, Adgrg6, Adgrl2, Agtr2, AI607873, Ak3, Ak5, Akap12, Alb,
Aldh18a1, Aldh1a1, Aldh1l2, Angptl7, Anxa6, Aoc3, Apod, Apoe, Arsi, Arsj, Asns, Aspn, Atf5, Atp8b1, B230209E15Rik, B830012L14Rik, Bicc1, Bmp4, Bst2, C1qtnf3, C1qtnf6, C2, Cacna2d3, Calhm6, Casp12,
Ccdc80, Ccl7, Ccl9, Ccn4, Ccn5, Cd248, Cdh11, Cdkn1c, Cdkn2b, Cdo1, Cdon, Cercam, Cfh, Ch25h, Chac1, Chodl, Clec2d, Clu, Cmpk2, Col11a1, Col1a1, Col1a2, Col3a1, Col4a1, Col4a2,
Col4a5, Col4a6, Col5a1, Col5a2, Col5a3, Col6a1, Col6a2, Col6a3, Copz2, Cpxm1, Crabp2, Creb3l1, Crispld2, Cth, Cthrc1, Ctla2a, Ctsc, Cxcl10, Cxcl12, Cxcl15, Cxcl2, Cxcl3, Cxcl9, Cyp1b1, Cyp51,
D930003E18Rik, Dact1, Daxx, Dbp, Ddah2, Ddx60, Dennd2b, Dhrs3, Dnm3os, Dse, Dtx3l, Ecrg4, Ecscr, Efemp1, Egfl6, Emilin1, Eml4, Enpep, Hlf, Epha3, Eppk1, Eva1b, Fam114a1, Fap, Fat4,
Fbn1, Fbn2, Fgl2, Fibin, Fkbp10, Fmod, Fndc1, Fzd2, Galk1, Gbp10, Gbp2, Gbp3, Gbp6, Gbp7, Gjb2, Glipr2, Glrb, Gm8096, Gm9706, Gpc3, Gpr176, Gpr88, Gpt2, Gstm2, Gulp1,
Gvin1, Gyg1, H19, H1f0, Hacd4, Heph, Herc6, Hmcn1, Hoxc8, Htra1, Ifi204, Ifi211, Ifi27l2a, Ifi35, Ifi44, Ifi47, Ifih1, Ifit1, Ifit2, Ifit3, Ifitm1, Igf1, Igf2, Igfbp2, Igfbp5,
Igfbp6, Igsf3, Igtp, Iigp1, Il33, Il6st, Irf1, Irf7, Irf9, Irgm1, Irgm2, Isg15, Islr, Itga1, Itga8, Itgb8, Itgbl1, Itih5, Itm2a, Jag1, Jdp2, Kcnj15, Kcnt2, Kctd15, Kdelr3,
Kif26b, Klhl13, Lama4, Lgals3bp, Lgals9, Lipa, LOC624295, Loxl2, Lpar4, Lrig3, Lrrc15, Lrrc17, Lum, Lurap1l, Ly6a, Ly6e, Man2a1, Manba, Matn2, Mcrip1, Meg3, Mei4, Mest, Mfap5, Mme,
Mmp2, Mmp23, Mogat2, Moxd1, Mpeg1, Msln, Mthfd2, Mtus1, Mup7, Mx1, Mx2, Myl9, Mylk, Nmi, Myo7a, Nedd9, Nexn, Niban1, Nid2, Nnmt, Npr3, Nrep, Nrp1, Nuak1, Nubpl,
Oas1a, Oas2, Oasl2, Ogn, Olfml2b, P2rx3, P3h1, P4ha1, P4ha2, Pappa, Parp10, Parp12, Parp14, Parp8, Parp9, Pcdh18, Pcdh19, Pcdhb22, Pck2, Pde5a, Pdgfd, Pdgfrb, Pdgfrl, Pdia5, Pdlim2,
Pdzrn3, Peg3, Pgm5, Phf11d, Phldb2, Phyhd1, Piezo2, Pitx2, Pkia, Plac8, Plscr2, Plxdc2, Ccn3, Podn, Postn, Ppbp, Ppic, Prkd1, Prss23, Prss35, Psat1, Psmb10, Psmb8, Psme1, Psme2,
Ptn, Pxdn, Pmp22, Pycr1, Rab38, Rassf6, Rbms3, Rbp1, Rcn1, Rcn3, Reck, Rflnb, Rian, Rsad2, Rspo2, Rspo3, Rtl3, Rtp4, Samd9l, Sbspon, Scarb2, Scd1, Scd2, Scn7a, Sec16b,
Sec24d, Selenom, Sema3d, Sema3e, Serpina1c, Serpinb1a, Serpinb6b, Serpinb9, Serpinf1, Serpinh1, Sertad4, Sfrp1, Sfrp2, Slc1a4, Slc1a6, Slc2a10, Slc7a3, Slc7a5, Slfn8, Smarca1, Smim48, Smpdl3a, Sorcs2, Sp100, Sparc,
Spock3, Spry1, Srpx, Sspn, Ssr2, Stat1, Stat2, Stbd1, Svep1, Sync, Tagln, Tanc1, Tapbp, Tbx4, Tcf21, Tenm3, Tgfb2, Tgfb3, Tgfbi, Tgm2, Tgtp1, Thbs1, Thbs2, Thbs3, Tlcd2,
Tll1, Tlr3, Tmeff1, Tmem119, Tmem123, Tmem178, Tmem47, Tnc, Tnmd, Tor3a, Trib3, Trim12c, Trim21, Trim30a, Trp53i13, Tspyl3, Tspyl4, Tubb2a-ps2, Tubb2b, Tvp23b, Ube2l6, Usp18, Vcam1, Vegfc, Vegfd,
Wls, Xist, Zbp1, Zfp469, Zfp521, Zic1

Down-regulated or lower (193):
1200015M12Rik, 1700023H06Rik, 6030451C04Rik, Abcb1a, Abcb1b, Abhd3, Ackr3, Adss1, Aire, Akr1c18, Ampd3, Ankrd1, Aqp1, Areg, Arg2, Arhgap22, Arhgap6, Arhgdib, Arhgef3, Ascl2, Atf3, Atoh8, Atosb, Bmp2, C430002N11Rik,
Ccnd1, Cd109, Cd55, Cdc42bpg, Cdh17, Cela1, Cfap69, Chst1, Cited2, Coch, Col25a1, Col2a1, Cpeb2, Cpm, Crip2, Ctdp1, Ctxnd1, Dcn, Ddx3y, Dio2, Dpy19l1, Dusp4, Dusp5, Dusp6, E2f7,
Ecm1, Eeig2, Eif2s3y, Emilin2, Epha2, Ereg, Errfi1, Etv1, F5, Fam110c, Fam221a, Fam81a, Fosl1, Foxc2, Fst, Fxyd5, Galnt13, Gatm, Gchfr, Gclc, Gdnf, Glrx, Gls2, Glul, Gm8615,
Grem1, Grem2, Gsc, Gzmd, Gzme, H2-Ab1, H2-Q10, H2-Q2, H2-Q7, H4c2, H4c3, Hbegf, Hmga1b, Hmga2, Hmga2-ps1, Hmox1, Hoxa11, Hoxa9, Hoxd10, Hoxd8, Hoxd9, Id1, Id2, Ikbke, Il1rl1,
Iqgap2, Itpripl2, Kcnh2, Kcnk2, Kctd12, Klf4, Krt19, Lcn2, Lgals3, Lonrf3, Lpin1, Maff, Mapk13, Matn4, Mcpt8, Mctp2, Mdm2, Mir100hg, Mmp10, Mmp3, Mreg, Mybl1, Neat1, Nipal1, Nppc,
Nr4a1, Nrn1, Nts, Parvb, Pdpn, Penk, Perp, Pierce1, Pim2, Plaur, Plek2, Plpp3, Prl2c2, Prl2c3, Procr, Prss22, Ptchd4, Pgf, Ptgs1, Ptgs2, Ptpn22, Ptpre, Ptrh1, Rai2, Ramp3,
Rftn1, Rgs2, Rrm2, Rundc3b, S100a4, Saa3, Sat1, Sbsn, Sema3c, Serpinb2, Sertad1, Sgk1, Sh3bgrl2, Sh3yl1, Shc4, Gda, Slc6a15, Slc7a2, Slco4a1, Slpi, Smad6, Smox, Sned1, Snhg4, Sox9,
St14, Syt17, Tbc1d2, Tbc1d8, Tchh, Thbd, Tiparp, Tnfrsf12a, Tnfrsf18, Tslp, Twist2, U90926, Ube2t, Upp1, Uty, Zfas1, Zfp760, Zfpm2
